# CPC006 SKLU1 6H-BRD-K53903639-80.0

Organism: Homo sapiens
Source: Enrichr library LINCS L1000 Chem Pert
Set type: genes differentially expressed after treatment with a drug or compound
Resource: https://clue.io/

Up-regulated or higher (112):
- ABCB6 (ATP binding cassette subfamily B member 6 (LAN blood group))
- ABHD2 (abhydrolase domain containing 2, acylglycerol lipase)
- ABI2 (abl interactor 2)
- ABR (ABR activator of RhoGEF and GTPase)
- ADGRL4 (adhesion G protein-coupled receptor L4)
- AHCYL2 (adenosylhomocysteinase like 2)
- ALDH9A1 (aldehyde dehydrogenase 9 family member A1)
- ALDOA (aldolase, fructose-bisphosphate A)
- ALOX5AP (arachidonate 5-lipoxygenase activating protein)
- ALPG (alkaline phosphatase, germ cell)
- ANKRD12 (ankyrin repeat domain 12)
- ANKRD26 (ankyrin repeat domain 26)
- APLNR (apelin receptor)
- APMAP (adipocyte plasma membrane associated protein)
- ARID4B (AT-rich interaction domain 4B)
- ATG12 (autophagy related 12)
- ATP6V0A1 (ATPase H+ transporting V0 subunit a1)
- ATP6V0E1 (ATPase H+ transporting V0 subunit e1)
- ATP8B2 (ATPase phospholipid transporting 8B2)
- ATP9A (ATPase phospholipid transporting 9A)
- ATP9B (ATPase phospholipid transporting 9B)
- ATRX (ATRX chromatin remodeler)
- ATXN2L (ataxin 2 like)
- BCKDHB (branched chain keto acid dehydrogenase E1 subunit beta)
- BRD3OS (BRD3 opposite strand)
- CASKIN2 (CASK interacting protein 2)
- CCDC15 (coiled-coil domain containing 15)
- CCDC92 (coiled-coil domain containing 92)
- CCNC (cyclin C)
- CD80 (CD80 molecule)
- CD81 (CD81 molecule)
- CDC14B (cell division cycle 14B)
- CEBPD (CCAAT enhancer binding protein delta)
- CETN2 (centrin 2)
- CGREF1 (cell growth regulator with EF-hand domain 1)
- CLEC16A (C-type lectin domain containing 16A)
- CLEC1B (C-type lectin domain family 1 member B)
- CREM (cAMP responsive element modulator)
- DDX31 (DEAD-box helicase 31)
- DECR2 (2,4-dienoyl-CoA reductase 2)
- DENR (density regulated re-initiation and release factor)
- EHD3 (EH domain containing 3)
- EMC6 (ER membrane protein complex subunit 6)
- ENPP1 (ectonucleotide pyrophosphatase/phosphodiesterase 1)
- EP300 (EP300 lysine acetyltransferase)
- ESR1 (estrogen receptor 1)
- FNDC4 (fibronectin type III domain containing 4)
- FPGS (folylpolyglutamate synthase)
- FRZB (frizzled related protein)
- GABBR2 (gamma-aminobutyric acid type B receptor subunit 2)
- GAPDH (glyceraldehyde-3-phosphate dehydrogenase)
- GFAP (glial fibrillary acidic protein)
- GINS3 (GINS complex subunit 3)
- GNRHR (gonadotropin releasing hormone receptor)
- GRK6 (G protein-coupled receptor kinase 6)
- HEATR1 (HEAT repeat containing 1)
- HEMK1 (HemK methyltransferase 1, mitochondrial release factors N(5)-glutamine)
- HES1 (hes family bHLH transcription factor 1)
- HLA-DRA (major histocompatibility complex, class II, DR alpha)
- HUNK (hormonally up-regulated Neu-associated kinase)
- HUS1 (HUS1 checkpoint clamp component)
- ICAM3 (intercellular adhesion molecule 3)
- ID4 (inhibitor of DNA binding 4)
- IFT74 (intraflagellar transport 74)
- IGF1R (insulin like growth factor 1 receptor)
- IGHM (immunoglobulin heavy constant mu)
- IL5RA (interleukin 5 receptor subunit alpha)
- IMPG1 (interphotoreceptor matrix proteoglycan 1)
- INO80B (INO80 complex subunit B)
- KCTD5 (potassium channel tetramerization domain containing 5)
- KLF2 (KLF transcription factor 2)
- KLF5 (KLF transcription factor 5)
- KLF9 (KLF transcription factor 9)
- L1CAM (L1 cell adhesion molecule)
- LAMP2 (lysosome associated membrane protein 2)
- LASP1 (LIM and SH3 protein 1)
- LLPH (LLP homolog, long-term synaptic facilitation factor)
- MAB21L1 (mab-21 like 1)
- MARK1 (microtubule affinity regulating kinase 1)
- ME2 (malic enzyme 2)
- MSX1 (msh homeobox 1)
- MTMR2 (myotubularin related protein 2)
- NAV2 (neuron navigator 2)
- NPAS1 (neuronal PAS domain protein 1)
- NRF1 (nuclear respiratory factor 1)
- NRSN2 (neurensin 2)
- NRTN (neurturin)
- NRXN2 (neurexin 2)
- OTUB1 (OTU deubiquitinase, ubiquitin aldehyde binding 1)
- P2RY2 (purinergic receptor P2Y2)
- PDIA5 (protein disulfide isomerase family A member 5)
- PIGF (phosphatidylinositol glycan anchor biosynthesis class F)
- PNLIPRP2 (pancreatic lipase related protein 2 (gene/pseudogene))
- PRG4 (proteoglycan 4)
- PRNP (prion protein (Kanno blood group))
- PROS1 (protein S)
- PSG1 (pregnancy specific beta-1-glycoprotein 1)
- RABEPK (Rab9 effector protein with kelch motifs)
- RELB (RELB proto-oncogene, NF-kB subunit)
- RETREG2 (reticulophagy regulator family member 2)
- SIGLEC7 (sialic acid binding Ig like lectin 7)
- SOS2 (SOS Ras/Rho guanine nucleotide exchange factor 2)
- TATDN2 (TatD DNase domain containing 2)
- TBC1D1 (TBC1 domain family member 1)
- TCF20 (transcription factor 20)
- TF (transferrin)
- TNNT1 (troponin T1, slow skeletal type)
- UCP3 (uncoupling protein 3)
- WASHC3 (WASH complex subunit 3)
- ZNF355P (zinc finger protein 355, pseudogene)
- ZNF407 (zinc finger protein 407)
- ZSWIM8 (zinc finger SWIM-type containing 8)

Down-regulated or lower (40):
- ADCY2 (adenylate cyclase 2)
- ADH7 (alcohol dehydrogenase 7 (class IV), mu or sigma polypeptide)
- AIMP2 (aminoacyl tRNA synthetase complex interacting multifunctional protein 2)
- ALDH6A1 (aldehyde dehydrogenase 6 family member A1)
- ALMS1 (ALMS1 centrosome and basal body associated protein)
- ANKRD10 (ankyrin repeat domain 10)
- ANXA9 (annexin A9)
- ASIC2 (acid sensing ion channel subunit 2)
- ASMT (acetylserotonin O-methyltransferase)
- BAG3 (BAG cochaperone 3)
- BECN1 (beclin 1)
- BICC1 (BicC family RNA binding protein 1)
- C6orf47 (chromosome 6 open reading frame 47)
- CD28 (CD28 molecule)
- CDK5R1 (cyclin dependent kinase 5 regulatory subunit 1)
- CEP85 (centrosomal protein 85)
- CHPF2 (chondroitin polymerizing factor 2)
- CIB2 (calcium and integrin binding family member 2)
- CLDN7 (claudin 7)
- CPNE6 (copine 6)
- CTDP1 (CTD phosphatase 1)
- CTDSP1 (CTD small phosphatase 1)
- DEXI (Dexi homolog)
- DRAM1 (DNA damage regulated autophagy modulator 1)
- FOXO1 (forkhead box O1)
- GABRB3 (gamma-aminobutyric acid type A receptor subunit beta3)
- GET1 (guided entry of tail-anchored proteins factor 1)
- GPR37 (G protein-coupled receptor 37)
- GSDME (gasdermin E)
- HLA-DMA (major histocompatibility complex, class II, DM alpha)
- HRH4 (histamine receptor H4)
- MBOAT7 (membrane bound acylglycerophosphatidylinositol O-acyltransferase MBOAT7)
- OXA1L (OXA1L mitochondrial inner membrane insertase)
- PHKB (phosphorylase kinase regulatory subunit beta)
- PLEKHM1 (pleckstrin homology and RUN domain containing M1)
- PTK2B (protein tyrosine kinase 2 beta)
- RAB11FIP2 (RAB11 family interacting protein 2)
- RFX5 (regulatory factor X5)
- RUVBL1 (RuvB like AAA ATPase 1)
- UBE2J1 (ubiquitin conjugating enzyme E2 J1)
